Perturbed factor: AHR (DataSet_01_283)
Organism: Homo sapiens
Source: KnockTF
Method: differential expression after knockdown or knockout of a transcription factor or cofactor; direction is not given

Most changed genes, in the source's order (500):
S100A12, CD48, S100A8, THBS1, NCCRP1, MMP13, EBI3, TMT1B, MMP12, PSTPIP2, THBD, CCL22, S100B, MMP8, PTGS2, S100A9, LAMP3, MAS1, HPSE, TFPI2, CXCR5, CXCL14, RGS13, CD22, CCL24,
AHR, CCL1, GPR183, IL7R, TOP2A, EOMES, STAP1, ZNF385B, FFAR2, EDNRA, SDS, MMP1, CKAP2L, KIF23, KIF14, CDC20, TLR8, PBK, ALDH2, PLS3, EREG, HMMR, DSCC1, TNIP3, DDIT4L,
ALOX5, COLEC12, BCL11A, RNF144B, NDC80, SUCNR1, GFPT2, CCNA2, CD14, CD101, GPR141, MYBL1, CD1A, TJP2, TMEM156, CEP55, TPRG1, SKA1, DNAI3, CCN2, AIM2, HCK, EMP2, GXYLT2, DPP4,
MKI67, MELK, TIPARP, CD1C, CDCA2, OLFML3, CXCL9, LYZ, CIP2A, GPR18, MYO1G, TMEM119, SELL, CRIM1, SELPLG, GDF15, TYMS, NEIL3, RGS1, GRAMD1A, FRY, C2, TLR3, PTGES, GTSE1,
MEOX2, CMYA5, GPR68, MET, CENPK, F2RL3, DIAPH3, CFH, VEGFA, KIF2C, SH3BP5, PLVAP, NUSAP1, LOC730101, HCG11, MYOZ1, RORB, CDK1, PRL, MYLK, GLDN, LPXN, GPR82, DEPDC1B, CXCL6,
ANO3, ADAP2, HAVCR2, GPR132, EFNA5, TMT1A, NCF1B, CDKN3, SYT4, E2F8, KIT, BIRC3, HAMP, KIF18A, MXRA7, SPAG5, BUB1, ALOX5AP, RAD54B, PRTN3, CKAP5, SKA3, TLR6, MAD2L1, PDGFA,
PTGFRN, PRC1, MIR146A, TFAP2C, SPRY2, FAT4, ORM1, PMP22, KCTD12, ACSM5, PDE7B, CEACAM4, TTK, SLAMF1, HCP5, TRANK1, GRAMD1B, ERP27, STK17A, ANTXR1, CCNE1, E2F7, CFP, MCOLN2, RNF24,
GPSM2, FBXO32, APOC1, RASSF6, KIF21B, LCP2, SNAI2, RBBP8, SCAMP5, RRM2, CSTA, FOXN2, RIN2, STIL, MCM8, C1QTNF1, HJURP, NKAIN1, METTL9, PAX5, SH3PXD2B, MAP2, EXO1, NCF1C, PI15,
KLF9, CXCL16, KDELR3, ERAP2, LRP1, CCL19, ENOX1, MIR3142, AXL, TNIK, TXNDC16, EDN1, IL10, MYO1B, USP2, MIR635, CD52, ACSS3, KRTAP5-3, ECT2, SYT11, CDC6, ZEB1, CENPP, MSC,
CCNE2, IL24, PAPSS2, ZFP28, MSR1, CXCL3, TMEM140, CCL2, PNOC, ARID5B, MPEG1, FOXM1, KLF5, EPB41L3, LPAR5, DNA2, ETV7, CDCA8, C18orf54, CDS1, LOC145783, RGS16, NEK2, SERINC5, ARMC9,
BEND6, LST1, HMGB3, SLPI, SDC4, BICC1, XYLT1, PLAAT4, VCAN, HK2, HASPIN, LPL, PCNA, MYBL2, INSIG1, UNC5B, RASAL1, SLAMF7, EPHB2, MDK, FGF2, DUSP7, DEPDC1, PDCD1LG2, VCAM1,
GINS1, HIP1, LMNB1, EBF1, PRR11, UBE2T, GLIPR1, MAML3, FNDC3A, CD93, ZNF618, OXR1, MCM10, GPR85, DSC2, HOOK3, ADCY1, DLX3, CCNB2, NID1, LOC728989, AICDA, RNF122, RIN3, IL18R1,
POPDC3, CDC42EP2, SPP1, VAT1, GPCPD1, SDC3, CD226, TSPAN7, NDRG1, CXCR4, CKAP2, KLF10, ATXN7L1, CD44, OLIG1, HESX1, TDRD6, BIRC5, LMO2, EMP1, SULF2, PSEN2, F11R, PLCL1, ICAM2,
WDR76, SEPTIN3, TREM1, CLSPN, CEP78, ACE, NCOA4, HIPK2, ORM2, MPZL1, SETBP1, EPS8, ASF1B, SNN, PIGR, CTSG, PUS10, CD163, TBX20, RASGRP1, MYO1E, MYLIP, CAMK2D, CYTH3, CKAP4,
CNR1, FBXO5, MFAP5, CENPL, MPHOSPH6, DHRS3, TREM2, NAV3, MBOAT2, DAPK1, KAT2B, STK38L, ARHGAP24, ZNF93, NTSR1, ANKRD28, DKK2, BRIP1, RASSF8, DPYSL2, FGL2, PDE4DIP, KATNAL1, GEM, SP140,
DTL, CDON, TLR4, DTX4, RUNX3, WASL, LRFN5, TMX3, PTEN, ARHGDIB, ETS2, TLR1, DST, CADM2, HRH1, SYT17, MIR3189, CYTIP, CD274, MEGF9, USP12, LYRM1, ITPKB, ESCO2, GPR157,
TSHZ3, KCNJ5-AS1, LOC100289656, DCP2, RXFP1, SCIN, RAD51, IQGAP3, ANXA1, ACER3, RALGPS2, NPAS2, DCN, CXCL11, CHEK1, CD36, SYNJ2, PNP, TES, RALGDS, FJX1, PRPS1, AZU1, TMEM45A, NT5DC2,
RAD51AP1, PPARG, RGS4, CXCL5, NRM, UNC13C, CCR2, RHOU, IRAK3, PSAT1, CD300A, SGPP1, UTS2, FPR1, EGR2, ABHD12, ELAPOR2, HS3ST3B1, NPTX1, ISG20, ETS1, EHF, CR1, FILIP1L, MAPK13,
TMEM47, ANKRD36BP1, EZH2, OAZ2, RAD54L, ARHGAP11A, TFDP2, CBX5, WDHD1, DHFR, EFR3B, MMD, KIAA0040, ZNF280A, TIMELESS, S100A10, PIM1, ZNF367, ARRDC3, ANXA2, TMEM229B, LDLRAD3, SUSD3, CD1E, KRTAP5-2,
RAB11FIP4, TBX15, USP18, CDA, CAST, GEN1, ACY3, MPND, LY86, AGMAT, CMAS, ADK, ANKS1A, DPY19L1, MEF2C, CDC25C, ROR2, ODC1, ARHGAP25, EGOT, TCHH, ZBTB10, IER2, CEP120, KNTC1
